# A549 ENZASTAURIN 10NM 24H

Organism: Homo sapiens
Source: Enrichr library Sciplex Drug Perturbation Signatures 2025
Set type: genes differentially expressed after treatment with a drug or compound
Resource: https://jaspar.elixir.no/

Up-regulated or higher (497):
ABL2 ABTB3 ACD ACIN1 ACSL4 ACTG1 ADAM10 ADAM9 AFAP1 AGO3 AK4 AKR1C2 ALDH1A1 ALDH3A1 ALG13 AMBRA1 ANAPC11 ANLN ANXA4 AP3M1 APOBEC3C APP APPL2 AREG ARHGAP21
ARHGAP24 ARHGDIA ARPC5 ASPM ASXL2 ATG7 ATIC ATP5MC2 ATP5MF ATRAID ATRX ATXN10 ATXN7 ATXN7L1 BAZ1A BBX BCAS1 BLTP2 BLTP3A BRCA1 BRD10 BRMS1L BSG BZW2 CA12
CABIN1 CACNA2D1 CADM1 CALR CAPNS1 CAPZA1 CASP8AP2 CBX1 CCND1 CCT7 CDC25B CDK12 CDKAL1 CDS2 CELF1 CEMIP CENPE CENPF CENPP CEP112 CERS6 CFH CHCHD2 CHD8 CHID1
CHLSN CISD3 CKAP5 CLN6 CLTC CMSS1 CNKSR3 CNOT1 COA7 COMMD10 COMMD2 COP1 COX7C COX8A CRTC3 CSGALNACT1 CTNNA3 CUEDC1 CYRIB CYTH1 DBF4B DCBLD2 DCDC1 DENND1A DEPDC1B
DHDDS DHRS7B DHX15 DHX29 DHX36 DIAPH3 DIP2C DMWD DNAJC9 DNMBP DNMT3A DOCK10 DOCK11 DTL DTNB DTYMK DUSP16 ECT2 EEF1D EGFL7 EHBP1 EIF3B EIF4B EIF4G3 EIF5B
ELK4 ELOB EMC1 EML1 ENO1 ENOSF1 ENSA EP400 EPAS1 EPB41L4A EPB41L5 EPN2 ERBIN ERH ETV4 EXT1 FAF1 FANCD2 FANCI FANCM FARP2 FBXO16 FBXW7 FITM2 FKBP15
FOXJ3 FRMD5 FTL G2E3 GALNT2 GAPDH GAS2L3 GCLC GLB1 GLG1 GLI2 GLIS3 GLYR1 GON4L GOSR1 GPAA1 GPC1 GPC6 H1-10 HAUS6 HDAC4 HERC4 HJURP HKDC1 HNF1A
HNRNPD HNRNPU HNRNPUL1 HOMER2 HOOK3 HSDL2 HSP90AB1 HSPB1 ID1 IER5L IGF2R IGFBP4 IGSF1 ILF3 IMMP2L INF2 INVS IRF2BP2 ITFG1 ITGA1 ITGA3 ITM2B ITPK1 JADE2 JAG1
KATNBL1 KDELR1 KDM6A KIAA1671 KIF18A KIF18B KIF21A KIF2C KIF4A KIF5B KLHL15 KPNA2 KRT18 KRT7 KRT8 KRT81 KSR2 KYNU LARP4 LCOR LDAH LDLR LIMK2 LMNA LOC102724023
LONP1 LPCAT1 LRBA LRIF1 LRRFIP1 LRRK1 MACROD2 MADD MAP2K6 MAP3K9 MAP4 MAP4K5 MAP7 MARCHF6 MARCKS MAST2 MCM7 MDN1 MED13L MED27 METTL2A MGAT5 MGST3 MICU1 MOK
MOSMO MPG MRPS25 MRTFA MRTFB MSI2 MYCBP2 MYL6 MYO5A MYO5C MZT2A NAT8 NCAPD2 NCAPG2 NCOA3 NDE1 NDUFAB1 NDUFAF7 NDUFS8 NFATC2IP NFE2L2 NME1 NMT1 NOL10 NPAS2
NRCAM NSMCE2 NT5C3A NT5DC3 NTRK3 NTS NUBPL NUCKS1 NUDCD1 NUP160 NUP214 NUSAP1 OAS1 OSBPL10 PABPC1 PACSIN2 PAXBP1 PBX1 PCBP2 PDCD7 PDE10A PDE4B PDE7A PDE7B PDLIM5
PDPK1 PDSS2 PFKP PFN1 PHB1 PHF3 PHPT1 PIEZO1 PIF1 PIGL PIGU PKM PKP4 PLCB1 PLCB4 PLCE1 PLD5 PLEC PLEKHA5 PLEKHM2 PLOD1 PLPP3 PMEPA1 POC1B POLE2
POLR1A PPARG PPIB PPP1CA PPP2R5E PPP3CB PPP5C PRC1 PRKAA2 PRKCA PRKCI PRP4K PRR11 PRRC2C PRSS3 PSAT1 PSMB7 PSME4 PTBP3 PTGS2 PTK2 PTMS PTPN14 PTPRA PTPRM
PUM2 QKI RAB40C RABGAP1L RACK1 RAD51B RASAL2 RASEF RBBP7 RBFOX3 RC3H2 RETREG3 RHBDD3 RNASEK RNF213 ROBO1 RORA RPL23A RPL36A RPS12 RPS16 RPS6KC1 RPSA RRBP1 RRP1B
RSL24D1 RTN3 S100A4 S100A6 SAMHD1 SBF2 SCFD2 SCMH1 SEC22A SEMA4B SFXN1 SHTN1 SIL1 SINHCAF SLC30A9 SLC35E1 SLC35F6 SLC38A10 SLIT3 SLTM SMAD3 SMARCA4 SMARCB1 SMARCC1 SMG6
SMIM14 SMYD3 SNF8 SNX13 SNX2 SNX29 SOS2 SPAST SPIDR SPTBN1 SRC SRGAP1 SSH2 STK24 STK38 STX12 STX8 SUMO2 SUN2 SZRD1 TAF3 TAF4 TBC1D5 TBCA TBCD
TBL1XR1 TENM3 TET1 TFRC TGOLN2 TICRR TIMM13 TIMM50 TLK1 TM4SF18 TM7SF3 TMEM120B TMEM135 TMEM168 TMPO TNNT1 TNRC6B TNS3 TOP2A TOR1AIP2 TPI1 TPR TPX2 TRAF3 TRAPPC12
TRAPPC9 TRPC6 TSG101 TSKU TTC13 TTC6 TTC7A TUBA1B TUBA1C TUBB4B TUSC3 TXNRD1 UBA2 UBAP1 UBE2D2 UBE3B UBL4A UGGT1 UGGT2 UNC93B1 UNKL UTP20 UTRN UTY VIPAS39
VOPP1 VPS13B VPS72 WDR33 WNK1 WWOX XPO6 XPR1 XRCC2 XRCC6 YIPF4 YWHAB YWHAE ZC3H7A ZFC3H1 ZNF169 ZNF26 ZNF519 ZNF526 ZNF638 ZNF800 ZNHIT6

Down-regulated or lower (500):
AAGAB, AAK1, ABCC3, ABL1, ABRAXAS2, ACAP2, ACBD3, ACER3, ACTN1, ACTN4, ACTR2, ACTR3, ADAM17, ADGRG6, AFF4, AGAP1, AGFG1, AKR1C1, ALCAM, ALDH3A2, ALDH3B1, ALG8, ANK3, ANKH, ANKRD17,
ANO10, ANP32B, ANXA7, AP1G1, APTX, ARHGAP32, ARHGAP5, ARID1B, ARL8B, ASCC3, ASPH, ATAD2B, ATE1, ATP11B, ATP2A2, ATP2B1, ATXN2, AVEN, AXL, B4GALT1, BASP1, BAZ1B, BAZ2B, BCAS3, BCL2L1,
BCL2L13, BDP1, BIRC6, BLTP3B, BMERB1, BMPR1A, BMPR1B, BMPR2, BPTF, BRAF, CACNA1D, CAMK2D, CAMKMT, CAPZB, CARMIL1, CBFA2T2, CCDC91, CCND3, CCNY, CD46, CDC42BPA, CDC42BPB, CDK8, CEP170, CERT1,
CHN1, CHRNA5, CKAP4, CLIP4, CLPTM1, CLU, CNOT10, CNOT4, CNST, CNTN1, CNTNAP3B, COG5, COL4A5, COPA, COPZ1, CP, CPLANE1, CPLX2, CSNK1A1, CSNK1D, CSNK2A2, CTPS1, CTSD, CYB5B, CYSTM1,
DAPK1, DENND4C, DGKH, DGUOK, DIP2B, DIS3L, DIS3L2, DNAH14, DNAJB14, DNAJC7, DOCK4, DOP1B, DSG2, DYNC2I1, DYRK1A, DZIP1, EEF2K, EHMT1, EIF2A, ENAH, EPB41L1, EPS8, ERC1, ERC2, ERO1A,
ESYT2, ETFA, ETNK1, ETV6, EVA1C, EXOC6B, EZR, FAM161A, FAM234A, FBXL17, FBXL20, FBXO11, FBXO21, FEZ2, FHL2, FLNA, FLVCR1, FMN2, FMNL2, FUS, GAPVD1, GBE1, GCNT2, GCNT3, GFPT1,
GGNBP2, GLCE, GNB1, GOLM2, GPBP1L1, GPCPD1, GPHN, GPRC5A, GPRIN3, GSR, GTF2I, HDAC7, HDLBP, HECTD1, HECW1, HIF1A, HIP1, HM13, HMGCS1, HNRNPC, HNRNPK, HSD17B12, HSF1, HSP90B1, HUWE1,
IGF1R, IGF2BP2, IGF2BP3, IL17RA, IL6ST, INO80, IPO7, IQGAP1, IQGAP2, ITCH, ITFG2, ITGB1, ITM2C, JADE1, JPT1, JUP, KCNJ14, KCNT2, KDM5A, KHSRP, KIAA1958, KIF13B, KIF3A, KLHL5, KMT5B,
KPNA1, KTN1, LARP1, LARP1B, LASP1, LDLRAD3, LMBR1, LMTK2, LPGAT1, LRMDA, LRP10, LRPPRC, LRRK2, LUC7L, MACF1, MAGI3, MAP1B, MAP3K20, MARK3, MAVS, MBTD1, MECP2, MEGF9, METTL16, METTL8,
MFF, MFHAS1, MGLL, MKLN1, MLXIP, MMS19, MRPS34, MSH2, MTR, MTUS1, MUC5AC, MUC5B, MUSK, MYO19, MYO1E, N4BP2, N4BP2L2, NAB1, NBEA, NCEH1, NCOA1, NCOA2, NDUFA10, NEB, NEDD1,
NEDD4, NEMF, NF1, NFAT5, NFIA, NHSL1, NKAIN3, NOCT, NOL9, NQO1, NQO2, NR6A1, NRAS, NRG1, NSD1, NSFL1C, NSRP1, NTN4, NUMB, NUP210, OPA3, OPHN1, OSBPL8, OSGIN2, OTUD7B,
P4HB, PACS1, PAFAH1B1, PALS1, PALS2, PAPPA, PAPSS2, PARD3, PARN, PAWR, PCED1B, PDE4D, PDIA6, PEAK1, PER2, PGRMC1, PHACTR4, PHF14, PHGDH, PHLPP1, PHLPP2, PHYKPL, PIAS1, PKD1, PKN2,
PLAUR, PLCD3, PLCXD3, PLD3, PLEKHH2, PLPP1, PMM2, POLR2B, PPFIBP1, PPHLN1, PPIA, PPP1R12A, PPP1R21, PPP2R3C, PPP2R5A, PREPL, PRKCSH, PRKD2, PRKRIP1, PRRC2B, PRSS23, PSD3, PTGES3, PTP4A2, PTPN3,
PTPN4, PTPRK, PUM1, PUS7L, QRICH1, R3HDM1, RAB11FIP1, RAB2A, RAD9A, RAI14, RAP1B, RARS1, RASSF8, RBM15, RBM3, RBMX, RCOR1, REL, REPS1, RHOA, RHOT1, RHPN2, RIN2, RIOK3, RNASE1,
RNF145, RNF149, RNF34, ROCK2, RPGR, RPL12, RPL13A, RPL15, RPL18, RPL19, RPL23, RPL35, RPLP0, RPRD2, RPS2, RPS6KA3, RPS6KB1, RPS8, RPTOR, RRP12, RSF1, RYK, SANBR, SCAPER, SCARA5,
SCD, SCN9A, SEC31A, SELENOF, SEPTIN6, SEPTIN9, SERINC3, SFXN5, SH3D19, SH3PXD2B, SHLD2, SKIL, SLC12A6, SLC20A2, SLC22A23, SLC22A3, SLC25A12, SLC25A16, SLC25A21, SLC25A43, SLC30A6, SLC35D2, SLC41A2, SLC71A2, SLC7A11,
SLC9A8, SMC1A, SMC5, SMC6, SMIM44, SNW1, SNX27, SPAG9, SPATS2L, SPRED2, SPTLC2, SQSTM1, SREBF2, SRPK1, SRPK2, SRSF4, SSR4, ST3GAL2, ST6GAL2, STAM2, STAT3, STAT5B, STAU1, STIM1, STK32B,
STX6, STXBP4, STXBP5, SYT13, TAB2, TACC1, TACC2, TALDO1, TANC2, TANGO6, TAOK3, TARS1, TASOR, TBC1D23, TBC1D8, TBX18, TCP11L1, TEAD1, TENT2, TFPI, TGFBR2, THOC2, THSD4, THSD7A, TLK2,
TM9SF3, TMC5, TMOD3, TNFRSF10B, TNPO1, TNRC6C, TP53, TP63, TPM4, TPST1, TRIM33, TRIM37, TRIO, TRPC1, TRPM7, UBE2B, UBE2E1, UBE2Q2, UBE2R2, UBE3A, UBR3, UBTF, UGDH, USP34, VASP,
VCAN, VMP1, VPS13D, VPS35L, WDFY3, WDR43, WDR59, WDSUB1, WRN, WWP1, WWTR1, XPC, YWHAQ, YWHAZ, ZBTB20, ZFAND6, ZKSCAN1, ZMYM2, ZNF124, ZNF148, ZNF236, ZNF3, ZNF33A, ZNF609, ZSWIM6
